CPC006 DV90 6H-parthenolide-10.0
Homo sapiens, Enrichr library LINCS L1000 Chem Pert

Set type: genes differentially expressed after treatment with a drug or compound
Resource: https://clue.io/

Up-regulated or higher (79):
AKAP9, ITGB5, BCAN, LYRM1, IFI44L, ZNF586, NREP, XPO7, ACO2, CASP6, DICER1, ATG9A, TM9SF1, HEY1, GNRHR, CEP68, CCKBR, CAPN10, AVEN, CLU, MELK, PTK2B, KIAA0319, AKAP8L, STX1A,
HEBP1, EIF5A, KERA, BSPRY, CNOT8, FSHB, ATP9A, TRAK2, CACNG4, PHGDH, FASTKD5, EIF3G, PAGR1, NPM1, AURKA, CDC45, CCR9, ITIH4, CLEC4A, MYO1F, LHX1, CREB3L1, PKP3, TRIB1, ABCB6,
HSPH1, AGPAT5, CCDC59, CCDC25, ARHGAP33, PCLAF, HSP90B1, C11orf71, AFM, PWP1, CACNG5, ENSA, RENBP, PAX8, FOSL2, FN1, ATP2B3, ASPN, RGS9, ARHGAP35, CTTN, ITGB3, EN1, HSPG2, JAK3,
CD84, TRIM13, BCAT2, CHD8

Down-regulated or lower (105):
OR1D2 SHTN1 EMC7 MGRN1 ATP2C1 CENPS DNPH1 CDC5L ADK AQP1 CLN3 CLEC1B LPGAT1 DSP LINS1 KCND2 LDHC IGSF3 MTFR1 CASKIN2 MRPL15 ELAVL1 AP1S1 ALDH9A1 ARAP2
SYNRG HOXA11 CRKL ADSL LAMB4 CETN3 ARL6IP4 AHNAK NALF2 ITGA2B CHD3 IQCH TMEM230 GPX1 LINC01565 LGR5 LOC220594 ASPM TBPL1 TGM1 PTPRO NUBP2 BBS4 PHKB ARID5B
COPS8 SGF29 EYA2 LOC100508797 TMT1A DPY19L2P2 ELK4 CTRB2 SLC26A1 KNOP1 APMAP PPID CPA2 ASMT BAHCC1 ACTL7A PCM1 CA14 KRT16 ALDOA LDAH ENPP1 ADAMTS7 CTTN BLMH
BZW1 ARHGAP35 ADCY9 ATXN7L1 HOXB8 CDC14B B4GALT1 ATXN10 HLA-DRA CARMIL1 CCNC BTBD3 PPP2R5D CACNA1I SKIC2 JADE2 MAMLD1 EPB41L1 CRB1 BNC2 INHBE CRYZ SMNDC1 CD3E TIPARP
ABCA6 COX7C CDK10 BEX4 PTPN13
